Increased/decreased protein abundance (TDH2 (YJR009C)) in BY4741
Saccharomyces cerevisiae, BioGRID ORCS

Authors screened for genes whose perturbation by a cytosine base editor resulted in modified abundance of a GFP tagged reporter protein (TDH2 (YJR009C))|Authors used FACS to isolate cell populations which very high or very low GFP.|Genes with a significant  negative logfold change show high abundance in low GFP populations compared to high GFP populations suggesting perturbation of the gene results in decreased abundance of the tagged gene.|Genes with a signigicant positive logfold change show high abundance in high GFP populations compared to low GFP populations suggesting perturbation of the hit gene results in increased abundance of the  tagged gene.

Cells: BY4741 (Saccharomyces cerevisiae)
Setup: Timecourse, 9 Hours
Phenotype: protein/peptide accumulation
Library: Yeast Editing Library (Kruglyak, 2022) (Cytosine Base Editing-Mediated Gene Perturbation, perturbation, BE3)
Format: Pool, phenotype screen
Genes scored: 4466
Analysis: Log2 Fold Change (L2FC)
Hit criterion: Score.2 (q-Value) < 0.05
Study: Schubert OT (2022), PMID 36326816

Hits (192):
- YDR341C: Log2FC -2.61
- PRP8: Log2FC -2.29
- FUN12 (translation initiation factor eIF5B): Log2FC -2.04
- DBP6: Log2FC -2.01
- NOP4: Log2FC -1.98
- ARB1: Log2FC -1.89
- RTP1: Log2FC -1.86
- TRM5: Log2FC -1.81
- DBP7: Log2FC -1.79
- LCB2: Log2FC -1.73
- STT4: Log2FC -1.72
- EFR3: Log2FC -1.69
- CYR1: Log2FC -1.68
- DBP2: Log2FC -1.65
- DBP9: Log2FC -1.64
- RRB1 (ribosome biosynthesis protein RRB1): Log2FC -1.63
- CFD1: Log2FC -1.6
- CTR9: Log2FC -1.54
- UTP4: Log2FC -1.46
- FAB1: Log2FC -1.45
- BUD32: Log2FC -1.44
- GCN5: Log2FC -1.43
- TAD3: Log2FC -1.43
- ECM16: Log2FC -1.42
- PXR1: Log2FC -1.39
- MRD1: Log2FC -1.38
- RPA135: Log2FC -1.36
- RPA49: Log2FC -1.35
- RPB5: Log2FC -1.33
- REB1: Log2FC -1.29
- BRR2: Log2FC -1.29
- PRP5: Log2FC -1.27
- DHR2: Log2FC -1.27
- FAL1: Log2FC -1.25
- ERG7: Log2FC -1.25
- YNL198C: Log2FC -1.25
- RSB1: Log2FC -1.25
- KRR1: Log2FC -1.23
- PRP28: Log2FC -1.23
- RIA1: Log2FC -1.22
- BUD27: Log2FC -1.21
- ROK1: Log2FC -1.21
- TFC6: Log2FC -1.2
- TRL1: Log2FC -1.2
- ERG20: Log2FC -1.2
- YPR142C: Log2FC -1.19
- SNF11 (Snf11p): Log2FC -1.18
- MAP1: Log2FC -1.18
- TSC10: Log2FC -1.17
- ACS2: Log2FC -1.16
- NOP1: Log2FC -1.15
- NOP7: Log2FC -1.15
- UTP15: Log2FC -1.13
- LCB1: Log2FC -1.13
- DBP10 (ATP-dependent RNA helicase DBP10): Log2FC -1.12
- SEN15: Log2FC -1.12
- ERS1: Log2FC -1.11
- NGG1: Log2FC -1.1
- SRB5: Log2FC -1.1
- IST3: Log2FC -1.09
- HCA4: Log2FC -1.09
- POP1: Log2FC -1.09
- RPL3: Log2FC -1.09
- PKC1: Log2FC -1.08
- HTS1: Log2FC -1.08
- RPC40: Log2FC -1.07
- YLR140W: Log2FC -1.06
- TIF5: Log2FC -1.05
- MAK16: Log2FC -1.03
- ARX1: Log2FC -1.03
- RPA43: Log2FC -1.03
- SMD1: Log2FC -1.02
- CHS1: Log2FC -1.02
- MON2: Log2FC -1.02
- SNU56 (Snu56p): Log2FC -1.01
- PRP43: Log2FC -1.01
- MUD2: Log2FC -1.01
- SYF1 (mRNA splicing protein SYF1): Log2FC -1
- ILV3: Log2FC -0.99
- RRN11: Log2FC -0.99
- RAP1: Log2FC -0.99
- ACC1: Log2FC -0.99
- CDC1: Log2FC -0.95
- TIF35: Log2FC -0.94
- YJU2: Log2FC -0.94
- PWP1: Log2FC -0.94
- TRM112: Log2FC -0.93
- PCM1: Log2FC -0.92
- CDS1: Log2FC -0.9
- SUA5 (threonylcarbamoyladenylate synthase): Log2FC -0.9
- MED7 (mediator complex subunit MED7): Log2FC -0.9
- RPB2: Log2FC -0.9
- CDC50: Log2FC -0.88
- DYS1: Log2FC -0.88
- CTK2 (Ctk2p): Log2FC -0.87
- JJJ1: Log2FC -0.87
- FCP1: Log2FC -0.86
- NAN1: Log2FC -0.86
- SNF6: Log2FC -0.85
- SES1: Log2FC -0.84
- ELP4: Log2FC -0.83
- REI1: Log2FC -0.81
- CCH1: Log2FC -0.81
- LMO1: Log2FC -0.81
- BET2: Log2FC -0.81
- TIF34: Log2FC -0.79
- RET1: Log2FC -0.79
- RRP42: Log2FC -0.76
- YML100W-A: Log2FC -0.75
- RRP12: Log2FC -0.73
- KAP120: Log2FC -0.73
- SUI2: Log2FC -0.71
- NAR1: Log2FC -0.7
- SQT1: Log2FC -0.69
- PEX27: Log2FC -0.69
- CDC25 (Ras family guanine nucleotide exchange factor CDC25): Log2FC -0.64
- FHL1: Log2FC -0.63
- NRD1: Log2FC -0.62
- TRR1: Log2FC -0.59
- RAI1: Log2FC -0.56
- YER079W: Log2FC 0.4
- GAT2: Log2FC 0.41
- MVD1: Log2FC 0.52
- DIA4: Log2FC 0.57
- SMY2: Log2FC 0.58
- GPA2: Log2FC 0.6
- HEM2: Log2FC 0.6
- ERG3: Log2FC 0.6
- UBC4: Log2FC 0.63
- LST8: Log2FC 0.67
- TAM41: Log2FC 0.68
- TUP1: Log2FC 0.69
- PGA3: Log2FC 0.75
- POB3: Log2FC 0.76
- TOM40 (TOM complex pore protein TOM40): Log2FC 0.77
- ADH2: Log2FC 0.77
- MET22: Log2FC 0.83
- IRA1: Log2FC 0.85
- UBC9: Log2FC 0.85
- SAM37 (SAM complex subunit SAM37): Log2FC 0.85
- SUV3: Log2FC 0.85
- RRD1: Log2FC 0.86
- OXA1: Log2FC 0.87
- MGM1: Log2FC 0.88
- SOK1: Log2FC 0.89
- PPR1: Log2FC 0.91
- STB5: Log2FC 0.92
- NAM2: Log2FC 0.93
- TFB4: Log2FC 0.93
- PDR1: Log2FC 0.94
- UFO1: Log2FC 0.94
- ERV1: Log2FC 0.97
- BUR6: Log2FC 0.98
- ISM1: Log2FC 0.98
- YHR173C: Log2FC 1.01
- ACO1: Log2FC 1.06
- GGA2: Log2FC 1.1
- ROX3: Log2FC 1.11
- ARO2: Log2FC 1.15
- SER2: Log2FC 1.15
- APL3: Log2FC 1.18
- CBF1: Log2FC 1.24
- RSM23: Log2FC 1.26
- DID4: Log2FC 1.26
- TIM23: Log2FC 1.28
- GND1: Log2FC 1.29
- PGI1: Log2FC 1.35
- TKL1: Log2FC 1.35
- GPP1: Log2FC 1.39
- MIC10: Log2FC 1.41
- ADE13: Log2FC 1.43
- PGK1: Log2FC 1.45
- ASC1: Log2FC 1.46
- SSN3: Log2FC 1.46
- SIT4: Log2FC 1.48
- FBA1: Log2FC 1.56
- URA4: Log2FC 1.57
- IRA2: Log2FC 1.58
- MCK1: Log2FC 1.59
- NUT2: Log2FC 1.6
- ARO1: Log2FC 1.62
- SRB8: Log2FC 1.64
- PFK1: Log2FC 1.95
- SAP155: Log2FC 2.01
- BCY1: Log2FC 2.01
- GPM1: Log2FC 2.02
- TPI1: Log2FC 2.12
- ADK1: Log2FC 2.19
- CDC19: Log2FC 2.35
- PFK2: Log2FC 2.49
- ADH1: Log2FC 2.56
- QNS1: Log2FC 2.62
